Set: Triamcinolone_NCI-H596
Species: Homo sapiens
Database: Harmonizome dataset Tahoe Therapeutics Tahoe 100M Perturbation Atlas
Description: Triamcinolone perturbation in NCI-H596 cell line (Tahoe Therapeutics)
Set type: drug perturbation
Association: gene-drug perturbation associations by differential expression of gene following drug perturbation
Measurement: gene expression by RNA-seq

Increased expression (100):
EGFR SMAD3 HMGA2 TRIO DSCAM ASPH VCL GLIS3 AHNAK EXT1 PRKCA ANKRD17 ATRX NF1 ANKRD11 COL6A3 EEF2 NAMPT KCNMA1 LPP MCL1 CANX IGF2BP2 SERPINE1 OXR1
PLEC CD44 PPFIBP1 PMEPA1 MAP4K4 PARD3 PTK2 DSPP SEC31A MYH9 MYO10 P4HA1 ABL2 HSP90AA1 RPS12 SMYD3 PABPC1 MACF1 DYNC1H1 LUC7L3 ATXN1 ERRFI1 GIGYF2 THSD4 GOLGB1
RPL35 TNKS NAP1L1 DOCK5 CXCL8 SAMD4A ADGRB3 VMP1 PTPN1 COPA EFNA5 TSC22D2 HELZ NPAS2 PM20D1 ROBO2 PRRC2C MKLN1 SUCO FTH1 PITPNC1 NCOR1 HNRNPA2B1 BIRC6 GPHN
PLOD2 RPL11 SRPK2 DST RPLP0 MYO1E EHBP1 CNOT2 PRELID2 REV3L RAD51B HIVEP2 GLG1 OSMR CUX1 PTPRM MAP2K1 SPIDR SND1 EIF1 PKM HNRNPC FNDC3B UACA KMT2E

Decreased expression (100):
CD55, HSP90B1, FN1, VIM, PDE4D, GAPDH, HSPA5, IGFBP3, PDE10A, MMAB, PSD3, ITGB1, P4HB, TMSB10, GBE1, PTMA, FNDC3A, IGFBP5, IMMP2L, MAML3, KMT2C, DPP10, ERO1A, POTEF, AGAP1,
TMEM165, MT2A, PDE3A, CDH13, SPAG9, KTN1, RPS6, PTPN12, HUWE1, PGK1, OGA, RBPJ, NDRG1, MYCBP2, INHBA, ENO1, KCNQ5, GPC6, PDLIM5, SBF2, NKD1, ATP2B1, YWHAZ, TXNRD1, ERC2,
DCBLD2, LAMA4, FLNB, LIMS1, SLC2A3, TPT1, GMDS, ACTG1, BACE2, SLTM, TGFBI, SEMA3A, RAB6A, RPS3, HSP90AB1, CHD9, SMC5, LDHA, MRPS6, ARID2, NFAT5, PALM2AKAP2, RPL12, PIBF1, BRIP1,
JMJD1C, FRMD4A, PLCB1, ANXA2, CEP170, GOLGA4, SERPINE2, PICALM, SLK, WDFY3, MON2, RSF1, FNIP1, RPL19, MAGI2, ITGA2, ADAMTS6, MYOF, ANTXR2, B2M, LMO7, MED13L, RASA3, RPL35A, ELL2
